CRCGN015_HEPG2_48H:O22
Homo sapiens, Harmonizome dataset Carcinogenome Chemical Perturbation Carcinogenicity Signatures

acetamide 105.01 um perturbation at 48 h in HEPG2 (Carcinogenome)

Set type: small molecule perturbation
Association: gene-small molecule perturbation associations by differential expression of gene following small molecule perturbation
Measurement: gene expression by L1000 assay

Increased expression (3):
MYL9, VAV3, SNX11

Decreased expression (13):
OXA1L PSMD10 MBNL2 TEX10 PROM1 PSMB5 PRMT5 RBM23 MAPKAPK5 IGBP1 GMPR2 DAD1 HAUS4
